Organism: Homo sapiens
Source: Enrichr library LINCS L1000 Chem Pert
Set type: genes differentially expressed after treatment with a drug or compound
Resource: https://clue.io/

Up-regulated or higher (122):
- MNAT1 (MNAT1 component of CDK activating kinase)
- FLJ42627 (uncharacterized LOC645644)
- AK2 (adenylate kinase 2)
- EDDM3B (epididymal protein 3B)
- NUDT7 (nudix hydrolase 7)
- KIF5C (kinesin family member 5C)
- CCL25 (C-C motif chemokine ligand 25)
- DICER1 (dicer 1, ribonuclease III)
- CLTA (clathrin light chain A)
- RREB1 (ras responsive element binding protein 1)
- GHR (growth hormone receptor)
- ADH5 (alcohol dehydrogenase 5 (class III), chi polypeptide)
- DDX28 (DEAD-box helicase 28)
- ADRA1A (adrenoceptor alpha 1A)
- FBXL12 (F-box and leucine rich repeat protein 12)
- ANO10 (anoctamin 10)
- BZW1 (basic leucine zipper and W2 domains 1)
- CLN8 (CLN8 transmembrane ER and ERGIC protein)
- CREBBP (CREB binding lysine acetyltransferase)
- WSB1 (WD repeat and SOCS box containing 1)
- HOXA11 (homeobox A11)
- CAPZA2 (capping actin protein of muscle Z-line subunit alpha 2)
- HNRNPA3 (heterogeneous nuclear ribonucleoprotein A3)
- ARPC2 (actin related protein 2/3 complex subunit 2)
- REEP4 (receptor accessory protein 4)
- AZGP1 (alpha-2-glycoprotein 1, zinc-binding)
- FAIM (Fas apoptotic inhibitory molecule)
- CEP76 (centrosomal protein 76)
- KBTBD2 (kelch repeat and BTB domain containing 2)
- ARHGAP35 (Rho GTPase activating protein 35)
- CETN1 (centrin 1)
- ARHGAP33 (Rho GTPase activating protein 33)
- CCHCR1 (coiled-coil alpha-helical rod protein 1)
- C1QA (complement C1q A chain)
- PLCE1 (phospholipase C epsilon 1)
- DNAJB4 (DnaJ heat shock protein family (Hsp40) member B4)
- ADCY2 (adenylate cyclase 2)
- ATXN2L (ataxin 2 like)
- BBS4 (Bardet-Biedl syndrome 4)
- APEH (acylaminoacyl-peptide hydrolase)
- BRD3OS (BRD3 opposite strand)
- CPD (carboxypeptidase D)
- ATP2C1 (ATPase secretory pathway Ca2+ transporting 1)
- PPP1R14B (protein phosphatase 1 regulatory inhibitor subunit 14B)
- JPT2 (Jupiter microtubule associated homolog 2)
- COQ8A (coenzyme Q8A)
- CLN5 (CLN5 lysosomal BMP synthase)
- DYRK1B (dual specificity tyrosine phosphorylation regulated kinase 1B)
- IRS4 (insulin receptor substrate 4)
- WSB2 (WD repeat and SOCS box containing 2)
- UBQLN2 (ubiquilin 2)
- MAU2 (MAU2 sister chromatid cohesion factor)
- REX1BD (required for excision 1-B domain containing)
- KAT7 (lysine acetyltransferase 7)
- ISYNA1 (inositol-3-phosphate synthase 1)
- UBE2C (ubiquitin conjugating enzyme E2 C)
- NPEPL1 (aminopeptidase like 1)
- CAST (calpastatin)
- WASHC3 (WASH complex subunit 3)
- TANC2 (tetratricopeptide repeat, ankyrin repeat and coiled-coil containing 2)
- MLEC (malectin)
- PLS1 (plastin 1)
- C11orf71 (chromosome 11 open reading frame 71)
- RPA1 (replication protein A1)
- RHOV (ras homolog family member V)
- UTP14A (UTP14A small subunit processome component)
- SEC23A (SEC23 homolog A, COPII component)
- GRN (granulin precursor)
- TACR1 (tachykinin receptor 1)
- ATP1A1 (ATPase Na+/K+ transporting subunit alpha 1)
- SIRT3 (sirtuin 3)
- RFX1 (regulatory factor X1)
- ATXN10 (ataxin 10)
- SLC2A6 (solute carrier family 2 member 6)
- ADAR (adenosine deaminase RNA specific)
- CARHSP1 (calcium regulated heat stable protein 1)
- HEBP1 (heme binding protein 1)
- DNAI2 (dynein axonemal intermediate chain 2)
- AP1M2 (adaptor related protein complex 1 subunit mu 2)
- CREB3L1 (cAMP responsive element binding protein 3 like 1)
- CRYGA (crystallin gamma A)
- ERAL1 (Era like 12S mitochondrial rRNA chaperone 1)
- HLF (HLF transcription factor, PAR bZIP family member)
- LAMB4 (laminin subunit beta 4)
- TALDO1 (transaldolase 1)
- EN1 (engrailed homeobox 1)
- LSM14A (LSM14A mRNA processing body assembly factor)
- CEP72 (centrosomal protein 72)
- TCERG1 (transcription elongation regulator 1)
- CAPN10 (calpain 10)
- AP2S1 (adaptor related protein complex 2 subunit sigma 1)
- APC2 (APC regulator of Wnt signaling pathway 2)
- CCL18 (C-C motif chemokine ligand 18)
- FSTL3 (follistatin like 3)
- CD164 (CD164 molecule)
- CREBL2 (cAMP responsive element binding protein like 2)
- ASIC2 (acid sensing ion channel subunit 2)
- NKAPD1 (NKAP domain containing 1)
- WNT7A (Wnt family member 7A)
- MARS1 (methionyl-tRNA synthetase 1)
- APOE (apolipoprotein E)
- NEUROG3 (neurogenin 3)
- CASP5 (caspase 5)
- CCDC144A (coiled-coil domain containing 144A)
- EXT1 (exostosin glycosyltransferase 1)
- HGF (hepatocyte growth factor)
- PAX4 (paired box 4)
- HLTF (helicase like transcription factor)
- BIRC2 (baculoviral IAP repeat containing 2)
- EXPH5 (exophilin 5)
- PRCP (prolylcarboxypeptidase)
- GTF2H3 (general transcription factor IIH subunit 3)
- CASP1 (caspase 1)
- HDC (histidine decarboxylase)
- AHNAK (AHNAK nucleoprotein)
- REG1CP (regenerating family member 1 gamma, pseudogene)
- ATG9A (autophagy related 9A)
- SOX11 (SRY-box transcription factor 11)
- CALM1 (calmodulin 1)
- ALG8 (ALG8 alpha-1,3-glucosyltransferase)
- KHDRBS3 (KH RNA binding domain containing, signal transduction associated 3)
- AASS (aminoadipate-semialdehyde synthase)

Down-regulated or lower (48):
- CDH2 (cadherin 2)
- COMMD4 (COMM domain containing 4)
- CRB1 (crumbs cell polarity complex component 1)
- HADHA (hydroxyacyl-CoA dehydrogenase trifunctional multienzyme complex subunit alpha)
- ZNF821 (zinc finger protein 821)
- AKR1A1 (aldo-keto reductase family 1 member A1)
- ZNHIT2 (zinc finger HIT-type containing 2)
- AKIRIN2-AS1
- KRTAP9-9 (keratin associated protein 9-9)
- FGA (fibrinogen alpha chain)
- ZNF783 (zinc finger protein 783)
- AGRN (agrin)
- EGLN1 (egl-9 family hypoxia inducible factor 1)
- LPGAT1 (lysophosphatidylglycerol acyltransferase 1)
- BEND5 (BEN domain containing 5)
- ZNF862 (zinc finger protein 862)
- ZNF79 (zinc finger protein 79)
- TRIB1 (tribbles pseudokinase 1)
- CAPNS1 (calpain small subunit 1)
- DCAF8 (DDB1 and CUL4 associated factor 8)
- ANAPC5 (anaphase promoting complex subunit 5)
- CCR2 (C-C motif chemokine receptor 2)
- ALDOA (aldolase, fructose-bisphosphate A)
- ACAT1 (acetyl-CoA acetyltransferase 1)
- RASGRF1 (Ras protein specific guanine nucleotide releasing factor 1)
- NPM1 (nucleophosmin 1)
- ZNF83 (zinc finger protein 83)
- MPP3 (MAGUK p55 scaffold protein 3)
- ACO2 (aconitase 2)
- H2AC11 (H2A clustered histone 11)
- ATP9A (ATPase phospholipid transporting 9A)
- NPEPL1 (aminopeptidase like 1)
- HS3ST1 (heparan sulfate-glucosamine 3-sulfotransferase 1)
- RUVBL1 (RuvB like AAA ATPase 1)
- HUS1 (HUS1 checkpoint clamp component)
- NUCB1 (nucleobindin 1)
- ANO3 (anoctamin 3)
- LINC01565 (long independently transcribed non-coding RNA 1565)
- SESN1 (sestrin 1)
- PRUNE1 (prune exopolyphosphatase 1)
- RFX5 (regulatory factor X5)
- ARID3B (AT-rich interaction domain 3B)
- UBR5 (ubiquitin protein ligase E3 component n-recognin 5)
- KSR1 (kinase suppressor of ras 1)
- FZD7 (frizzled class receptor 7)
- ZNHIT6 (zinc finger HIT-type containing 6)
- C6orf62 (chromosome 6 open reading frame 62)
- KRT31 (keratin 31)

Gene set: CPC006 HCT116 6H-tw 37-10.0
